Organism: Homo sapiens
Source: Enrichr library LINCS L1000 Chem Pert
Set type: genes differentially expressed after treatment with a drug or compound
Resource: https://clue.io/

Up-regulated or higher (92):
AAK1, ADGRE5, ADH5, AOX1, APMAP, APOOL, ATN1, ATP5F1D, B4GALT1, C5, CA12, CCND2, CDC14A, CDC14B, CDC42, CDH3, CEP76, CNOT6, CRTC3, CRY2, CTNNAL1, CXCR4, DICER1, DNAH9, DNTTIP2,
DTL, DVL1, DYNLT3, EBLN2, EPS8L2, ERAL1, FBXO9, FLJ42627, FOXC2, FUBP1, GADD45B, GJB3, GRN, HADHA, HLA-DRA, HNRNPA3, HSPG2, HSPH1, HUS1, IDUA, IFT122, IGF1R, IGHM, INTS9, ITGA7,
ITPR1, JUN, KCNJ16, LGMN, MOG, MRM2, NCR1, NKAPD1, NOX4, NR4A2, OGT, OR10J1, OR7A5, P2RY13, PCBD1, PCSK2, PGGT1B, PLCE1, POLR2I, PPP1R14B, PPP1R26, PRNP, PRPF18, PSG1, PSMD10,
PTMA, RAD50, RETSAT, RPAIN, SMPD1, TAF1A, TBC1D1, TCP11L1, TGFBR2, TJAP1, VAMP4, WASHC3, XK, ZNF10, ZWILCH, ZWINT, ZXDB

Down-regulated or lower (38):
DLGAP4, RASA1, HCN2, CHN2, BLOC1S1, GNG5, PPIG, HESX1, RAC2, LSM14A, DENR, GPRASP3, BABAM2, CLTB, CALM1, GPATCH8, CEP85, ARHGAP28, GAS2, FDFT1, CCDC33, DNAJB5, CCNH, CCDC40, ADA,
ACTL8, CUL4B, DYRK1B, CALCB, PPP1R15A, BLNK, CRHR1, NFIB, AIMP2, SGCB, FN1, CIAO1, ACSBG1

Set: CPC001 HA1E 6H-cdc-10.0
